Organism: Homo sapiens
Source: Enrichr library Sciplex Drug Perturbation Signatures 2025
Set type: genes differentially expressed after treatment with a drug or compound
Resource: https://jaspar.elixir.no/

Up-regulated or higher (497):
HSPB1 MTG2 PTPN13 ZNF217 EFTUD2 NHP2 MYOF DICER1 MYO5C WWP1 GSPT1 PCNX1 QKI MRPL13 WWOX NUBP2 PPP2R3A RILPL1 RAD21 CALR CTCF BAZ1B FRK SETX SPTAN1
ZNF2 PSMD1 SLC71A2 PPP1CA CENPP NAA16 TCF7L1 CYP1B1 PTPN2 CDC42BPA TRIM37 BTBD7 ARF3 ZZEF1 PPP4C THOC7 MORF4L2 NUP160 DCDC2 BAG5 KTN1 COBLL1 TOB1 SQLE ELOVL7
ACTG1 PDXK SMG1 UBR4 TATDN1 ANKRD27 MAPK8 ZKSCAN1 GNA13 EEF2 ZYG11B FBXL17 RREB1 STARD13 RNF24 MYO1B PXDN MLXIP CALCR RPL15 DNMT1 SCAF11 PTPN11 H3-3B SLC39A6
PABPC1 USP13 SLC20A2 TUBA1C TMBIM6 SLC25A1 GNA14 DDX56 TOP2B KNOP1 CEP350 ADAT1 LPIN2 EP300 ERC2 P4HA1 RAD51C RCOR3 DDIAS DCAF7 MED12L NPEPPS KRT19 ACIN1 SH3D19
SEC16A ATP9A IDH2 REV1 U2SURP BRD4 VDAC2 SZRD1 GATA3 ZDHHC20 ZNF281 ACTR2 ATXN7 ABL2 LRP1B NIPBL BCL2L1 KMT2A NUCKS1 ENO1 PRPF40A SPIRE1 KMT2D HELZ ARPC1B
SOX13 AIF1L FUS RAPGEF1 RPLP0 RBM26 DARS1 GFPT1 PAWR NOTCH3 RPS2 VPS72 OSBPL8 PIEZO1 DSPP BRD3 UBE2Z EIF2S1 GRB2 GAPDH EIF5AL1 WDR43 RBM6 MED27 DDX46
PCSK6 ATP5MC2 DIAPH1 KPNB1 TKT GOLGB1 LOC112694756 TSC2 RC3H1 OXR1 RPLP1 LCORL MYL12B ACTN1 TNKS2 XRCC5 OPA3 PYDC1 RPL38 ACAP2 PPP1R15B STK38 AVEN GNAI2 CLIP1
FNDC3B RRM2 CALM1 ARSG RPL3 PRICKLE2 PTPN1 ATXN2 ERCC6L2 PFN1 LMNB1 COPB2 CELSR1 CCND1 RERE RSF1 PCYT1A TTC3 NR1D2 TSPAN15 UIMC1 ZNF106 ZFP64 EIF3A POTEF
PDE8A DENND5A DDI2 ZCCHC7 PPFIBP1 TIAM2 SLC38A1 MCU SBNO1 NAA50 ABLIM1 KIAA0513 NSD1 FKTN SCARB2 ERMP1 FGF12 ATAD2 PPP1R12A RPL35A FAM91A1 NEDD8 UACA CHEK2 SEC24B
SET CACNG4 GOLM2 MYO9B SRRM2 EEA1 DOCK1 ANKRD26 RBM3 MROH1 SAP30BP BRIP1 PRKAR2A PFDN4 CXXC5 BAG6 LRIG1 SCUBE2 SMURF2 RNPS1 XIAP MAP4K3 UBC SENP1 ZNRF1
SELENOI NUFIP2 DNPEP ASXL2 RPS29 PRRC2C MPHOSPH9 PBX1 COX8A BABAM2 AOPEP PSMB1 RALGAPA2 TOR1AIP2 CSDE1 ZBTB7A RPSA SLC12A2 WDPCP DHX9 PHTF1 RPL30 EIF3D MAPKAP1 SH3BP5
HSPH1 GNPDA1 PRKCSH MAST2 GMPS DST HDAC1 ARMC8 SF3B4 ADAR CBX5 SHTN1 PRR14L ZNF248 SMAD3 NRIP1 SRRM1 CNOT2 TUBB PCED1B SERINC5 FOXP1 ATP1A4 KIF16B KCMF1
IGFBP5 PLEKHM2 TANK PACS1 ANKFY1 ZMYND8 NIPAL2 MAPK6 PSD3 PSMD6 RSL1D1 GNB1 IRAK1 RCAN2 PPP2R2A RPL14 ASTN2 HNRNPU YY1 TRIM33 RAD23B GNAS NRCAM AMZ1 MBOAT7
ATOSA ATXN2L DLGAP3 OAZ1 JMJD1C CHD4 NIN HELLS SCD5 LARP4B TUBA1B CDPF1 COP1 SGMS1 RPL7L1 MACROD2 TTC28 ITCH RAPH1 FRA10AC1 TPI1 PRKX TRPS1 TASOR2 PSMD2
SLC7A2 MCM9 EPN2 SPG21 OGDH DENND6A PUS7 EIF5B RAB22A DDX6 CTNND2 FNBP1 ILRUN HMGB1 TIAM1 RCC2 RPL18A EIF4E PRKDC KHDRBS1 ETFA HACD3 LRRC58 TPX2 FNBP4
AACS XRN1 SF3B2 RDX FLNA MAU2 STXBP5 TOPBP1 PLXND1 CPSF1 MYL6 POLR1A RAB10 ZNF652 SPTBN1 METTL8 YWHAG GAPVD1 METAP2 MBTD1 CUL1 SPOP PSMD7 APPBP2 CCT4
IFI6 UBE3C PTBP3 TRAP1 SON NEBL MYBL2 RB1CC1 RBBP7 EIF4G1 LY6E ZNF280D SEPTIN9 SSH2 TICRR MIS18BP1 KIF21A TMPO FAM222B MMS22L FXYD3 SLC27A3 MPP2 ADAMTS17 MCC
GDI2 TOP1 METTL2A AAGAB LARP1 AKAP11 MAVS RPS12 THOC2 TP53 NFATC2IP PHF21A UBN1 SPAG9 IDS HDGF USP8 TBCA RARG HNRNPC RPS16 POGK ECHS1 GRSF1 SYTL2
KAZN MGLL AFDN SSH1 RNF115 ASAP2 TPT1 HSP90AB1 SFTPA2 ZER1 LAMA5 TFF3 ARFGEF3 CHCHD2 DGKH FAU RET PTK7 NCAPG2 ANAPC16 BMP7 PLEC ISG20L2 DAAM1 HSP90AA1
PKM PSMA5 NQO1 TMEM141 EPS15 CFAP97D1 PHTF2 PPP6R3 PTMA KCTD20 TEAD1 TRRAP DTNA TJP1 LGALS3 BAZ2A VAMP8 FUBP3 KIAA0319L CTNNB1 CYRIB PPP1CB

Down-regulated or lower (500):
ARB2A, MTMR6, ARLN, ATXN1, FTSJ3, GON4L, STMP1, TOX4, RPL18, DNAJB6, SMIM44, SPPL3, FLVCR2, MMAB, RPL27A, CLINT1, PIAS1, METTL15, ERBB4, CHPT1, CFAP161, AUH, GLI3, YPEL1, QRICH1,
KRT18, TPM1, SORT1, ESYT1, SLC75A1, PARD6B, DHX15, XPO1, THEM6, CAPN7, ECE1, ALMS1, RALGAPA1, HS3ST3A1, HNRNPA3, PPM1D, OTUD7B, SDK1, TRIO, COG5, GREB1, STX12, UBTF, NHERF1, BIN3,
TPBG, FBXL20, SEMA4D, FMR1, ZNF566, ELF2, SULF2, SF3B3, AGK, ECHDC2, SMARCD2, SATB2, ZMYND11, SLC27A4, PLCB1, ZDHHC3, TAF15, AKAP10, FER, ITM2B, TCF12, TMCC1, RAP1A, BIRC6, UST,
SCD, LTBP1, DIP2B, FLNB, TNK2, POMT1, EMC3, IGF1R, PSEN1, MAP4K5, NUMB, RNF168, EEF1A2, ELAPOR1, CHD1, SRBD1, UNC13B, UQCR11, UGDH, RAB11FIP1, MYO6, FAM174C, POLDIP3, NCKAP5, NPAS3,
CLIC1, LMAN2, BTN3A3, SLC25A25, RNF149, WIPF1, TP53I13, VANGL1, EMC10, CWC22, SLC25A2, ATP5F1B, CBR4, SEC23A, PHF14, HMCN1, PTPRG, CABLES1, MUSK, COG8, RBM47, RUNX1, TRAFD1, EXOC6B, TAF7,
GNA12, ANKS1B, ATP6V1F, RPL8, IRX3, CUEDC1, PITPNB, MIB1, EIF4A3, RNASE3, IGFBP4, RPS18, STAT2, PPM1E, SPTSSB, MAST4, ZNF148, STAT1, COA1, STX8, NR6A1, HDGFL3, CA8, PRKAR1B, ERRFI1,
SRGAP1, FBXO21, SACK1B, MAN2A1, RNF38, CEP128, CAMTA1, FLOT1, RAD51B, UVRAG, SIGIRR, CUX1, PPP3CB, PIK3C2A, R3HDM2, MFAP1, ATP8B1, MSI2, ATP6V0A1, IFT88, RPS19, POLR1B, GPCPD1, RPL9, FZR1,
LIN52, CHD9, AREG, STIM2, AGAP1, PRMT9, MAML1, LARGE1, PTBP2, COX6C, SUSD6, MECOM, ARRB1, ZFP90, NCAM2, ARID4B, WARS1, RIGI, CFDP1, RPS5, TLN2, TRAPPC10, SUMF1, CDC25B, PLOD2,
MARK4, DMGDH, MREG, TANC2, MUC5AC, ATXN10, LRSAM1, STAU1, VPS13B, DNAAF9, UBE2H, SEMA3C, CELSR2, ACTN4, TENM3, DPYD, MALRD1, MAP3K7, JARID2, NUP98, USP3, ANO6, SLC24A3, LRRFIP2, ZBTB1,
COPS9, RPL37A, WEE1, PPP2R5E, CCSER1, DNMBP, PSPC1, NMD3, CD9, FBXL18, ICA1, PRPF6, HOMER2, FARSB, PLEKHA7, CCDC91, KMT5B, VCL, MKI67, GNGT1, GREB1L, MED13, RNF13, HMOX2, KDM7A,
FAM193A, PBX3, RMND1, NUDT3, CTSD, DIDO1, RSRC1, STRN3, EPS15L1, ULK2, RCOR1, SAMD4B, DDX17, EPB41L1, CNOT4, RGS3, VAPB, HOOK2, HSPA1A, SFXN2, PTPRK, CHD8, DCAF5, RGS6, LUC7L,
RANGAP1, H1-10, ATP2B1, DPM1, KATNBL1, RPL28, ETF1, RTF2, RBM39, VOPP1, GRN, STK24, ALCAM, DLG1, SEC63, UBL4A, PRSS23, MED12, POLR2I, SNRPB, NINL, PIP5K1A, LPCAT1, RBL2, LDLR,
NR2C2, DCAF1, SCAI, PMEPA1, NFE2L2, JUP, TMSB10, DLG5, NBPF12, VKORC1L1, SP3, CATSPERG, EXOC6, DCAF10, KIAA1671, ECPAS, LRBA, BPTF, ENTREP1, AP3D1, PLXNA4, EEIG1, DNAJB1, MAP3K2, TTC17,
CD63, ATIC, CACYBP, TRIP12, INTS2, ATRNL1, CFAP44, RERG, OSGIN2, MGP, INPP4B, VMP1, SCAF8, MCCC2, YWHAZ, CAPZA2, CRY1, APLP2, CCN5, TRPM7, MAML3, DLGAP5, XBP1, DPEP2, CA2,
RAB28, PDIA3, DENND1A, NOS1AP, PCYOX1, MED13L, FOXJ3, SLC35B2, NANS, NRDC, MGRN1, SETD2, OGA, SENP7, ATE1, CD44, NCOR1, FNDC3A, IGSF1, CD2AP, BCAS4, UBE2B, TMF1, RABEP1, SLC6A14,
ADGRV1, NUP210L, LIN54, NR4A1, CREM, ELOF1, CAPN8, LRP10, MORF4L1, USP25, SERINC1, MMS19, UBAC2, IDI1, GAB2, PARN, FAM204A, SLC35E2B, EIF3I, CDK13, MTOR, TPM4, PLXDC2, RGS12, NAALADL2,
ZMYM2, EXOC2, ZNRF2, PRRC2B, IMMP2L, TBC1D9, TENT2, PATJ, PRKCE, TMTC2, XYLT1, AMFR, EMP2, SIPA1L1, SAMD11, RPLP2, CARMIL1, GSE1, ANKIB1, PDK3, ABHD17B, LEPROT, BTBD10, LTAP1, RALY,
CD151, NCOA1, LNX1, SAP130, TBL1XR1, GPATCH8, IRS2, PPIG, CD46, CASZ1, PRLR, NEK7, SYNJ1, GMIP, BRAF, TFF1, TMED3, TET2, BTBD9, GFRA1, DNAJC1, CLIC4, GTF3C2, MYO10, BCAS3,
SLX4IP, ARPC3, PIGN, SYT10, WDR73, DEGS2, GNL2, AGTPBP1, DECR1, LRPPRC, EVL, ASPM, SSR2, EPHA7, HIF1A, PARD3, CDV3, MAP3K1, APOLD1, RPS11, RHPN2, SHANK2, INTS4, H2AC6, XXYLT1,
RMDN1, AK1, RAD18, RPS6, AUTS2, ABCA12, NCOA3, SFMBT1, USP15, GPHN, MYBL1, IFT74, RNF34, BCL2, SGPP1, SPATS2, FANCA, PCDH7, NPNT, PCNX4, KCNK1, LSG1, ATP1B1, THSD4, RPS24

Gene list: MCF7 CARMOFUR 1ΜM 24H
